Organism: Homo sapiens
Source: Harmonizome dataset LINCS L1000 CMAP Signatures of Differentially Expressed Genes for Small Molecules
Set type: small molecule perturbation
Association: gene-small molecule associations by differential expression of gene following small molecule perturbation
Measurement: gene expression by L1000 assay

Increased expression (41):
- 1060P11.3
- ACTA2 (actin alpha 2, smooth muscle)
- ADAMTS1 (ADAM metallopeptidase with thrombospondin type 1 motif 1)
- ANXA4 (annexin A4)
- APPBP2 (amyloid beta precursor protein binding protein 2)
- ARHGAP29 (Rho GTPase activating protein 29)
- CD24 (CD24 molecule)
- CIRBP (cold inducible RNA binding protein)
- CYBA (cytochrome b-245 alpha chain)
- CYP1B1 (cytochrome P450 family 1 subfamily B member 1)
- FBP1 (fructose-bisphosphatase 1)
- FN1 (fibronectin 1)
- GGT1 (gamma-glutamyltransferase 1)
- H1-2 (H1.2 linker histone, cluster member)
- H2AC6 (H2A clustered histone 6)
- H2BC12 (H2B clustered histone 12)
- H2BC12L (H2B clustered histone 12 like)
- H2BC5 (H2B clustered histone 5)
- HEBP1 (heme binding protein 1)
- IFI27 (interferon alpha inducible protein 27)
- IL33 (interleukin 33)
- KCTD12 (potassium channel tetramerization domain containing 12)
- LGALS3 (galectin 3)
- MOAP1 (modulator of apoptosis 1)
- MTSS1 (MTSS I-BAR domain containing 1)
- NDRG1 (N-myc downstream regulated 1)
- P4HTM (prolyl 4-hydroxylase, transmembrane)
- PBX3 (PBX homeobox 3)
- PPP3CA (protein phosphatase 3 catalytic subunit alpha)
- PTGDS (prostaglandin D2 synthase)
- RRAS2 (RAS related 2)
- SELENOP (selenoprotein P)
- SLC3A1 (solute carrier family 3 member 1)
- SQSTM1 (sequestosome 1)
- STXBP1 (syntaxin binding protein 1)
- TATDN2 (TatD DNase domain containing 2)
- TIMP1 (TIMP metallopeptidase inhibitor 1)
- TOMM34 (translocase of outer mitochondrial membrane 34)
- TRAPPC6A (trafficking protein particle complex subunit 6A)
- TXNIP (thioredoxin interacting protein)
- VIM (vimentin)

Decreased expression (47):
MLLT11, IFRD2, IGHM, KRT81, FABP5, DHRS2, COTL1, MAGEA3, TGFB1I1, CDC20, JADE2, SORL1, JMJD6, CD34, COL6A1, IER3, CD200, POLE2, HPGD, FHL2, CALB1, MAGEA6, GALNT7, NR4A2, MXRA5,
MYO5C, SORBS3, LEF1, TIMP3, C1QB, PRKCH, NTS, B4GALT6, MAFF, BTG3, COL1A1, PXDN, RGS1, CEMIP, ID1, INHBA, COL5A1, TRBC1, ICAM3, KRT13, COL5A2, PRSS2

Set: BRD-K54606188_(+)-JQ1_MCF7_24_h_0.04_um
